Set: GSE154337 0 V 1 TEMOZOLOMIDE HUMAN
Species: Homo sapiens
Database: Enrichr library RummaGEO DrugPerturbations 2025
Study: GSE154337
Set type: genes differentially expressed after treatment with a drug or compound
Resource: https://rummageo.com/

Up-regulated or higher (1537):
AACS, ABCA7, ABCB6, ABCC3, ABCC4, ABCF1, ABHD18, ABHD3, ABR, ACAD10, ACADVL, ACOD1, ACOT8, ACP5, ACSL5, ACSS3, ACTBL2, ACTR2, ACTR8, ACYP2, ADAM9, ADAMTS15, ADAMTS5, ADCK2, ADCY8,
ADGRD1, ADGRF4, ADORA2A, ADSL, AFDN, AFG2B, AGPS, AHCTF1, AHCY, AK5, AK9, AKAP5, AKAP7, AKR1B1, AKR1C2, AKR7L, ALCAM, ALDH16A1, ALDH1A2, ALDH1A3, ALDH3A1, ALDH3B1, ALDH4A1, ALOX5AP, ALX1,
AMBP, AMH, AMTN, ANAPC4, ANAPC7, ANKFY1, ANKLE2, ANKRD1, ANKRD27, ANKRD28, ANKRD33B, ANKRD35, ANKRD40, ANKRD9, ANKS1B, ANXA2, AP1M1, AP2A1, AP2B1, APCDD1L, APEH, APOBEC3B, APOBEC3D, APOL1, APOL2,
APPL2, AQR, ARAP3, ARFGEF3, ARHGAP18, ARHGAP29, ARHGAP45, ARHGEF19, ARHGEF3, ARHGEF4, ARID1B, ARID3A, ARL2, ARL4A, ARL5C, ARL6IP4, ARL6IP6, ARMC2, ARPC3, ARPIN-AP3S2, ARRB2, ARSL, ARTN, ARVCF, ASAP2,
ASCC3, ASCL1, ATAD2, ATAD3A, ATAD5, ATG3, ATG5, ATL1, ATP1B1, ATP2B3, ATP5MC1, ATP5ME, ATP6V0A4, ATP8A2, ATP8B1, ATRIP, AZIN2, B2M, B3GALNT1, B3GNT4, B4GALT1, BABAM2, BAG2, BAIAP3, BANF1,
BASP1, BATF3, BCAT2, BCL11B, BDKRB1, BHLHE41, BID, BLM, BLTP2, BMAL2, BMP3, BMP4, BNIP2, BRAT1, BRCA1, BRD9, BROX, BST2, BTBD1, C12orf43, C12orf75, C15orf40, C19orf84, C1orf198, C1QBP,
C1S, C20orf204, C3orf62, C4orf54, C5orf46, CA8, CABLES1, CABLES2, CACNA2D4, CACNG7, CACYBP, CALHM5, CALM2, CALML4, CAMK4, CAMKK1, CAMKK2, CAMSAP2, CAPN14, CASP1, CASP8AP2, CAVIN1, CBX7, CCBE1, CCDC169-SOHLH2,
CCDC191, CCDC28A, CCDC80, CCDC92, CCL2, CCL26, CCL7, CCN2, CCND1, CCT2, CCT3, CCT4, CCT5, CD163L1, CD226, CD33, CD40, CDAN1, CDC16, CDC25A, CDC40, CDC45, CDCA5, CDH18, CDH4,
CDH6, CDIN1, CDK10, CDK11B, CDT1, CEBPZ, CELSR3, CENPM, CENPN, CENPO, CENPQ, CENPW, CENPX, CEP135, CEP15, CEP152, CEP43, CEP57L1, CEP72, CFAP144, CFAP91, CGN, CHAF1A, CHAF1B, CHD3,
CHEK2, CHPT1, CHRM2, CHRNA5, CHRNB2, CHST11, CHSY3, CHTF18, CIB1, CIP2A, CISD3, CISH, CITED2, CKAP4, CKB, CKM, CKMT1A, CLASP2, CLDN1, CLDN11, CLPB, CLPTM1L, CLSPN, CLSTN1, CLU,
CLUH, CLYBL, CMTM8, CNKSR2, CNKSR3, CNN2, CNN3, CNOT10, CNOT11, CNTN3, CNTNAP4, COASY, COIL, COL12A1, COL13A1, COL18A1, COL1A1, COL1A2, COL24A1, COL4A1, COL4A2, COL4A6, COL5A1, COL5A2, COL5A3,
COL6A1, COL6A3, COL7A1, COL9A3, COLEC11, COLEC12, COLGALT1, COMMD8, COPG2, COPRS, COX6A1, CPNE1, CPOX, CPT1A, CPT1B, CPZ, CRABP2, CRAT, CRIM1, CRISPLD2, CRK, CRLF1, CRLF2, CRLF3, CRTAP,
CSDE1, CSE1L, CSF1, CSK, CSPG5, CSTF2, CTAG2, CTBP1, CTC1, CTNS, CTSL, CTSV, CUL4A, CUL4B, CXorf38, CXXC1, CYB561D2, CYFIP2, CYP24A1, CYP26B1, CYP2U1, CYTH1, CYTH3, CYTIP, DAPK1,
DARS2, DBNDD2, DBX2, DCAF1, DCAF17, DCBLD1, DCLRE1B, DCTN1, DDAH1, DDO, DDX1, DDX46, DDX54, DEGS1, DENND4A, DENR, DGCR8, DGKD, DGKE, DGLUCY, DHX30, DHX33, DHX35, DIABLO, DIO2,
DIS3L, DKC1, DLAT, DLC1, DLX1, DNAAF10, DNAH10, DNAH11, DNAH5, DNAJC11, DNAJC13, DNAJC9, DNMT1, DNTTIP2, DOCK11, DOCK5, DOCK9, DONSON, DPH1, DPP3, DPP4, DPYSL3, DSE, DSN1, DSPP,
DTNBP1, DTWD1, DUS4L-BCAP29, DYNC1I2, DYNC1LI1, E2F1, EAPP, ECE1, ECHDC1, ECPAS, ECSIT, EEA1, EFCAB11, EFEMP1, EFHD2, EGLN1, EHD4, EID3, EIF2AK2, EIF2AK4, EIF2B1, EIF2S3B, EIF3B, EIF3J, EIF5AL1,
ELFN2, ELOVL7, ELP5, EME1, EML4, EML5, ENO1, ENO2, ENO3, ENOPH1, ENPP4, ENTREP3, EOGT, EPAS1, EPB41L4B, EPHA5, EPHA7, EPHX1, EPS8L1, EPS8L2, EPSTI1, ERAL1, ERC2, ERGIC2, ERMARD,
ERO1A, ESCO2, ETFA, EVA1A, EVA1B, EVA1C, EXOC6, EXOC6B, EXOSC9, EYS, F11R, F2R, F8A1, FAAP24, FABP6, FAH, FAIM, FAM107B, FAM111A, FAM161A, FAM168A, FAM174B, FAM193A, FAM220A, FAM229A,
FAM81A, FAM90A1, FANCD2, FANCG, FANCI, FANCM, FAXC, FBN1, FBXO30, FBXO48, FDCSP, FEN1, FERMT2, FEZ2, FGF14, FIG4, FITM1, FKBP5, FLII, FLNA, FLNB, FLRT2, FLT1, FLVCR1, FOXF1,
FOXL2, FOXL2NB, FOXM1, FOXO3, FOXQ1, FRA10AC1, FRAS1, FRMD4A, FRMPD4, FSCN1, FSTL3, FSTL5, FTL, FYB1, GABRE, GABRG2, GADD45B, GAGE1, GAGE10, GAGE12C, GAGE12D, GAGE12E, GAGE12F, GAGE12G, GAGE12H,
GAGE13, GAGE2A, GAGE2E, GAREM2, GAS6, GBA3, GCH1, GCLM, GCN1, GCSAML, GEMIN4, GEMIN6, GEN1, GFOD1, GFUS, GGNBP2, GINM1, GINS1, GINS4, GIT1, GK5, GLI2, GLIPR1, GLIS1, GLMN,
GLOD4, GMCL1, GNA12, GNAO1, GNB5, GNPAT, GNRH1, GOPC, GPC3, GPC5, GPNMB, GPR161, GPR176, GPR39, GPSM3, GREM2, GRHL1, GRID1, GRIN3A, GRPR, GRXCR2, GSTM2, GTF2H5, GTSF1, GUCY1A2,
HACD3, HAT1, HAUS2, HAUS3, HAUS6, HAUS7, HBE1, HBG2, HBS1L, HCN2, HDAC10, HDAC2, HDAC6, HDAC7, HDGFL3, HEATR5B, HEBP2, HECTD3, HELZ2, HERC2, HERC3, HERC4, HERC5, HERC6, HES4,
HIP1R, HIVEP2, HMCES, HMOX1, HNRNPA3, HOMER2, HOOK2, HOXA7, HOXC12, HPCAL1, HPRT1, HROB, HSP90AA1, HSPA12B, HSPA1B, HYAL3, HYI, IAH1, IARS2, ID1, IDH3A, IFFO2, IFITM3, IFNLR1, IGFBP7,
IL10RB, IL13RA2, IL17RD, IL18R1, IL4R, IL6, IL7, IL7R, IMMT, IMPDH1, INPP5K, INSM2, INTS1, INTS13, INTS7, IP6K2, IPO5, IQGAP1, IRF1, IRF4, ISG15, ISL1, ISLR, ITGA11, ITGA2B,
ITGA3, ITGAE, ITGB1, ITGB1BP1, ITGB2, ITGB4, JAK1, JCAD, JPH1, JPT2, KANK3, KATNA1, KATNAL1, KATNBL1, KCNAB3, KCNC3, KCNH5, KCNH8, KCNJ8, KCTD10, KCTD11, KCTD20, KCTD21, KDM2B, KHK,
KIAA1143, KIF1C, KIF24, KIF5C, KIRREL1, KLC4, KLF11, KLF2, KLF6, KLHDC8B, KLHL17, KLHL29, KLHL4, KLRC1, KNTC1, KPNB1, KPTN, KREMEN2, KRT23, KRTAP11-1, KRTAP20-2, KRTCAP3, KYNU, L1CAM, L3HYPDH,
LACC1, LACTB, LAMP1, LAMP2, LAPTM5, LATS2, LCMT2, LDHD, LDLR, LETM1, LFNG, LHFPL6, LHX2, LHX4, LHX8, LIMCH1, LIMD1, LIN9, LINGO2, LIPC, LLGL2, LMO3, LNPK, LONP1, LPAR2,
LRIF1, LRIG1, LRP11, LRR1, LRRC15, LRRC2, LRRC28, LRRC7, LSM14B, LSM3, LSM4, LTBR, LTV1, LY6K, LYG1, LYPD1, LYPD3, LYPD6, LYSMD2, MAEA, MAGEA1, MAGEB17, MAGEB2, MAGI1, MAL2,
MAN1A1, MAN2B2, MAP1LC3A, MAP2K1, MAP2K5, MAP3K20, MAP3K7, MAP4, MAP4K2, MAP7, MAPK1, MAPK12, MAPKAP1, MASTL, MATN2, MATN3, MCAM, MCC, MCF2L, MCM10, MCM9, MCUR1, MDFIC, MDGA1, MED14,
MEGF6, MESD, MESP2, METRNL, METTL16, METTL5, MFAP1, MFSD1, MGA, MGST1, MGST2, MICAL1, MICALL2, MIMS2, MINAR1, MINK1, MIPEP, MLH1, MLXIP, MMADHC, MMD, MMS22L, MND1, MNMIP1, MNX1,
MOB1A, MOCOS, MOCS3, MOK, MPDU1, MPHOSPH10, MPZL1, MRC2, MRE11, MRGBP, MRM2, MRM3, MRPL11, MRPL18, MRPL19, MRPL33, MRPL35, MRPL40, MRPL45, MRPL46, MRPS5, MRS2, MSH2, MSL3, MSLN,
MSR1, MSRB3, MSX2, MTCH2, MTCL3, MTFR2, MTUS1, MX2, MXRA7, MYADM, MYBL2, MYEF2, MYH14, MYH7, MYH9, MYL9, MYLK, MYO19, MYO1D, MYO1E, MYO7B, MYO9A, MYOF, MYORG, MYPN,
MYRIP, NAA11, NAA25, NAA38, NAAA, NALCN, NBEAL2, NBPF20, NCAPD3, NCAPH2, NCKIPSD, NCOA5, NDUFA12, NDUFS2, NDUFS6, NECTIN3, NEDD1, NEGR1, NEK11, NELFCD, NELL2, NEURL4, NEXN, NFYB, NGFR,
NHS, NHSL3, NIN, NINJ1, NIT2, NKX3-1, NLGN4X, NLN, NLRP1, NLRP11, NME1, NMI, NMNAT2, NMT1, NOG, NOL10, NOL7, NOP10, NOTUM, NOX4, NPAS2, NPIPA8, NPM2, NPRL2, NR3C1,
NSD2, NSF, NSMF, NSUN2, NSUN5, NT5DC1, NT5DC2, NT5DC3, NTAN1, NTF3, NTM, NTN4, NTNG2, NUAK1, NUDT1, NUFIP2, NUP107, NUP205, NUP37, NUP88, NXN, OAS3, OGFR, OLA1, OLFM2,
OLFML2A, OR2L13, OR51B4, OR51Q1, OR56A3, ORC3, ORC4, OTULINL, OVCH2, OXSM, OXSR1, P2RX4, PABPC4, PACS1, PADI3, PAFAH1B1, PAGE2, PAH, PANX2, PAPOLA, PAQR5, PARD6A, PARD6B, PARP12, PARP2,
PARPBP, PBRM1, PCBP3, PCDHA12, PCDHA13, PCDHA7, PCDHA9, PCDHAC1, PCDHB16, PCDHB6, PCDHGA9, PCGF5, PCID2, PCMT1, PCNT, PDCD2, PDCD5, PDCD6IP, PDCL3, PDE4A, PDE8A, PDGFB, PDGFD, PEDS1, PEDS1-UBE2V1,
PELP1, PEX26, PEX3, PEX7, PFAS, PFKFB4, PFN1, PGAM5, PHB1, PHF10, PHF11, PHF12, PHF20, PHLDB2, PI4KA, PICK1, PIEZO1, PIEZO2, PIGF, PIGG, PIGT, PIGU, PIGW, PIK3CB, PIK3CG,
PIK3R2, PIK3R6, PIP4K2B, PITPNA, PITX1, PITX2, PITX3, PKMYT1, PLAAT3, PLAU, PLB1, PLBD1, PLCD3, PLCG2, PLEKHA5, PLIN4, PLPP6, PLPPR2, PLS1, PLSCR3, PM20D2, PNMA1, PNPLA6, PNPT1, POC1A,
POLA2, POLD1, POLE, POLE4, POLGARF, POLK, POLR1A, POLR2I, POLRMT, POMT1, POPDC1, POPDC3, POSTN, PPA1, PPARG, PPIAL4A, PPIH, PPIL2, PPM1M, PPP1CA, PPP1R13L, PPP3CA, PRDM15, PRG2, PRICKLE1,
PRIM2, PRKAR2A, PRMT2IP, PRPF40A, PRPF6, PRPF8, PRR16, PRR22, PRR5L, PSD3, PSG4, PSG9, PSMA3, PSMA4, PSMA7, PSMB1, PSMB2, PSMB3, PSMB6, PSMD11, PSMD14, PSMD2, PSMD5, PSMD6, PSME1,
PTCD3, PTPN1, PTPN12, PTPN3, PTPRD, PTPRF, PTPRG, PTPRQ, PTPRR, PWP1, PXMP2, PYHIN1, QARS1, QNG1, RAB22A, RAB30, RAB34, RAB3IP, RAB40C, RABEP1, RAD51, RAD54L, RAD9A, RAI14, RALGPS1,
RALGPS2, RANBP1, RANGAP1, RAP1GAP2, RAPGEF1, RAPGEF3, RAPSN, RARRES1, RARS2, RASSF7, RBAK-RBAKDN, RBL1, RBM38, RBM6, RBM8A, RBMS1, RCAN2, RCCD1, RCN3, RDH10, RECQL4, REV3L, RFC2, RFC3, RFC4,
RFC5, RFLNB, RFX2, RGCC, RGS19, RGS7, RHOQ, RIMKLA, RIMS3, RIPK4, RIPOR3, RITA1, RNASET2, RNF135, RNF149, RNF17, RNF207, RNF24, RNF34, RNF4, RNFT2, RPA3, RPL14, RPL19, RPL23A,
RPL26, RPL39, RPL6, RPP25, RPP40, RPRM, RPS17, RPS21, RPS6KA1, RPS6KA4, RPS6KB1, RPS6KL1, RPSA, RRAS, RRM1, RRM2, RSPO3, RSU1, RTEL1, RTL8B, RWDD1, SAA2, SAC3D1, SAGE1, SAMD9L,
SAMHD1, SANBR, SAXO6, SCAP, SCAPER, SCARF1, SCG5, SCO1, SCO2, SDF2, SDHA, SEC11A, SEL1L3, SEPTIN14, SERPINB7, SERPIND1, SERTAD4, SETD1B, SF3B4, SF3B6, SFMBT1, SFRP4, SGSM2, SH2B3, SH2D4A,
SH3BP4, SH3D19, SH3GL2, SH3YL1, SHANK1, SHANK3, SHISA5, SHROOM3, SIPA1L1, SIVA1, SIX2, SKA3, SKIC8, SKIL, SLC12A8, SLC15A2, SLC16A3, SLC22A1, SLC22A23, SLC25A15, SLC25A24, SLC25A26, SLC25A37, SLC26A6, SLC27A6,
SLC29A1, SLC2A1, SLC2A4RG, SLC2A6, SLC2A8, SLC35E3, SLC45A1, SLC46A3, SLC4A11, SLC5A12, SLC66A3, SLC8A1, SLC8B1, SLC9A8, SLF2, SLMAP, SMAD3, SMAD7, SMC5, SMG6, SMIM10, SMIM32, SMKR1, SMTN, SMYD4,
SMYD5, SNAP29, SNCAIP, SNRNP200, SNRNP40, SNRPB, SNRPE, SNRPF, SNRPG, SNTA1, SNX21, SNX29, SNX3, SNX8, SNX9, SOAT1, SOAT2, SOCS5, SOD3, SORBS3, SORT1, SOS1, SP4, SP5, SP8,
SPAG4, SPATC1L, SPC25, SPEF1, SPG21, SPHK1, SPINDOC, SPOCK1, SPON2, SPTBN5, SRD5A1, SRP9, SS18L1, SSB, SSH1, SSNA1, SSRP1, SSX1, SSX2, SSX2B, SSX3, ST20-MTHFS, STARD5, STAU1, STEAP3,
STIMATE-MUSTN1, STK24, STK26, STK39, STRA6, STRIP2, STRN, STS, STX8, STXBP5, SUCLG1, SUCLG2, SUN1, SUPT16H, SUZ12, SVEP1, SYCP2, SYDE1, SYNCRIP, SYNJ2, SYNM, SYPL2, SYS1, SYTL2, TAC1,
TACC1, TADA2A, TAF15, TAF1B, TAFA2, TAGLN2, TANK, TAOK1, TAOK3, TAS1R1, TAS2R4, TATDN2, TAX1BP3, TBC1D2B, TBC1D32, TBC1D5, TBC1D9, TBK1, TBPL1, TBX18, TBXA2R, TCAIM, TCF19, TCF24, TCF7,
TCIRG1, TCP1, TEAD4, TECTB, TEDC2, TEFM, TENM2, TEX264, TEX30, TFPI, TFRC, TGFB2, TGFBI, TGIF2LX, TGM2, TGOLN2, THBS1, THOC7, TIMCC, TIPIN, TLCD4, TLK1, TLNRD1, TM2D3, TM4SF18,
TMA7, TMED3, TMEFF2, TMEM109, TMEM158, TMEM18, TMEM184A, TMEM200B, TMEM242, TMEM255A, TMEM255B, TMEM39B, TMEM44, TMEM45A, TMEM51, TMEM62, TMLHE, TMTC1, TMTC3, TNFAIP2, TNFSF12, TNFSF13B, TNIP1, TNK2, TONSL,
TOP6BL, TOPBP1, TOX2, TP53, TP53BP1, TP53TG3F, TPK1, TPM1, TPM4, TPR, TPST1, TRAF3IP2, TRAF7, TRAIP, TRAP1, TRAPPC1, TREX1, TRIM16, TRIM36, TRIM37, TRIP13, TRMT10C, TRMT2A, TRPA1, TRPC4,
TRPV1, TSPYL1, TSR1, TTC13, TTC27, TTC29, TTC7A, TTF2, TTI1, TTLL12, TTYH3, TUBA3C, TUBA4A, TUBGCP3, TULP4, TXN2, TXNDC17, TXNRD1, TXNRD2, TYK2, U2AF1, UACA, UBA1, UBA3, UBA7,
UBASH3B, UBE2C, UBE2V1, UBE3B, UBL7, UBP1, UBR3, UCKL1, UFD1, UGT1A6, UGT1A7, UGT2B7, ULK1, UNC119, UNC45A, UNKL, UPF3A, UQCRC1, USP32, USP9X, UTP18, UTP20, UTP6, UTRN, UVSSA,
VAMP7, VAMP8, VAPB, VARS2, VASN, VCAM1, VCX, VDAC3, VEGFC, VGLL2, VKORC1L1, VNN1, VPS33A, VPS39, VRK1, VSIG10, VTI1B, VWA5B2, WASF3, WASHC4, WDR18, WDR6, WDR62, WDR72, WDR76,
WDR81, WHAMM, WIPF1, WNT3, WNT5A, WNT5B, WNT6, WRAP53, WRNIP1, WWC1, XAB2, XAGE1A, XAGE3, XAGE5, XG, XKR6, YEATS4, YWHAB, YWHAH, ZBTB24, ZBTB33, ZBTB4, ZC3H12A, ZC3H14, ZC3H18,
ZDHHC23, ZDHHC4, ZFAND4, ZFHX4, ZFP3, ZFP36L2, ZFYVE19, ZFYVE28, ZGPAT, ZIC1, ZIC4, ZKSCAN2, ZKSCAN7, ZMYND19, ZNF215, ZNF334, ZNF367, ZNF41, ZNF469, ZNF488, ZNF630, ZNF664, ZNF695, ZNF703, ZNF704,
ZNF717, ZNF718, ZNF793, ZNF850, ZNF860, ZNF92, ZNFX1, ZNHIT3, ZSCAN23, ZSCAN5A, ZUP1, ZWILCH

Down-regulated or lower (1255):
AAAS, AASDHPPT, AASS, ABCA13, ABCA5, ABCA6, ABCD4, ABI2, ACOX1, ACRBP, ACVR1B, ADA2, ADAD2, ADAM12, ADAMTS13, ADAMTS14, ADAMTS17, ADAMTS20, ADAMTS4, ADCY1, ADCY6, ADD2, ADD3, ADGRL1, ADGRL3,
ADNP2, ADORA1, AFF2, AFF3, AFG3L2, AGAP2, AGFG1, AGPAT1, AGPAT3, AHDC1, AIM2, ALDH5A1, ALDH6A1, ALG10B, ALK, ALOX12B, ALPK1, ALPL, ALS2, AMER1, AMFR, AMMECR1, ANAPC1, ANGEL1, ANGEL2,
ANGPTL1, ANKRD17, ANKRD46, ANKRD54, ANO3, ANO6, AP1G1, AP4M1, APBA2, APBB1, APLP2, APOD, APOOL, APP, AQP3, ARC, AREG, ARF3, ARFIP1, ARHGAP26, ARHGAP32, ARHGAP5, ARHGEF10L, ARHGEF12, ARHGEF16,
ARHGEF35, ARHGEF7, ARHGEF9, ARID2, ARL10, ARL14EP, ARL15, ARL16, ARL2BP, ARMC9, ARMCX2, ARMCX4, ARMCX5, ARRDC3, ARSA, ARSJ, ASB8, ASIC2, ASPHD2, ASTN1, ATF7, ATG16L1, ATG9A, ATMIN, ATP10B,
ATP1A4, ATP5F1B, ATP5MC2, ATP5PD, ATP6AP1, ATP6V0D1, ATP6V0E1, ATP6V1G2, ATP7A, ATP9B, ATRN, ATRNL1, ATXN1L, ATXN7L1, AUTS2, AZGP1, B4GALNT3, B4GALT7, B9D1, BACE1, BACE2, BAIAP2, BATF2, BAZ2A, BBLN,
BCL7A, BEGAIN, BEND5, BFSP1, BHLHE22, BIRC5, BLACAT1, BLOC1S1, BLOC1S5, BMP8B, BMPR1B, BOD1, BORCS5, BRWD3, BSG, BTAF1, BTBD16, BTN2A2, BUB1B-PAK6, BZW1, C11orf96, C14orf132, C17orf113, C17orf58, C18orf54,
C1orf54, C1orf56, C1QTNF6, C2CD4D, C2orf81, CADM4, CADPS, CALCOCO1, CAMK2N1, CANX, CAPN5, CARD19, CARHSP1, CARMIL2, CASKIN2, CBX6, CCDC102A, CCDC120, CCDC149, CCDC184, CCDC47, CCDC74A, CCNG1, CCNO, CCNT1,
CCNT2, CD109, CD24, CD38, CD63, CD74, CD81, CD8A, CDC42EP5, CDH12, CDH19, CDK18, CDK4, CDKN2AIP, CEBPA, CEP63, CES3, CFAP46, CFH, CGNL1, CGREF1, CHADL, CHCHD2, CHCHD5, CHD9,
CHID1, CHMP6, CHPF, CHRDL1, CHRM3, CHST3, CIAPIN1, CIITA, CILK1, CIRBP, CLASP1, CLCN3, CLCN5, CLK4, CLMP, CLUL1, CNDP2, CNNM2, CNOT1, CNOT6, CNPY2, COA1, COG1, COG4, COG8,
COL11A2, COL15A1, COL19A1, COLGALT2, COPS6, COPS7B, COPS8, COPZ1, COPZ2, COQ10A, CPE, CPT2, CPXM2, CRACR2A, CREB1, CREBRF, CS, CSAD, CSAG1, CSAG3, CSGALNACT1, CSMD1, CSNK2A2, CST3, CSTF3,
CT55, CTCF, CTDP1, CTIF, CTNNBIP1, CTR9, CTSC, CTSO, CX3CL1, CYP2J2, CYRIA, DAAM2, DAND5, DBN1, DBNL, DCAF12, DCAF5, DCAF8L2, DCC, DDIT4L, DDOST, DDX19A, DDX24, DDX42, DDX5,
DENND4B, DENND5A, DHX29, DHX36, DHX38, DIP2B, DIPK1B, DKK3, DMAC1, DNAAF9, DNAH9, DNAJA2, DNAJC1, DNAJC14, DNAJC24, DNAJC30, DNAJC4, DNPH1, DOCK4, DOCK7, DOK4, DOK6, DPCD, DPEP2, DPY19L3,
DPYD, DPYSL4, DTNA, DTX1, DTX3, DUSP12, DUSP15, DUSP2, DUSP28, DUSP6, DYRK1B, EEF1A2, EEF1AKMT4-ECE2, EEF1B2, EEF2, EFHC1, EFNB3, EGR2, EIF3F, EIF3H, EIF4A2, EIF4B, EIF4G2, ELAPOR2, ELMO1,
ELOVL2, ELOVL6, EMC10, EME2, EMID1, EN1, ENPP2, EPHA3, ERBB2, ERRFI1, ESRP1, ETFB, ETV1, ETV5, EVPL, EXOC7, EXOSC4, EXOSC6, EXT2, FAAP100, FAF2, FAIM2, FAM110B, FAM131A, FAM133B,
FAM149A, FAM168B, FAM193B, FAM234B, FAM241B, FAM78B, FBLN1, FBLN7, FBXL16, FBXO10, FBXO36, FBXO41, FBXO9, FBXW11, FBXW7, FCGBP, FCSK, FGD3, FGFR2, FGFR4, FGGY, FHIP1A, FIGNL2, FKBP10, FLOT1,
FLRT3, FMNL3, FNIP2, FOLH1, FOXD3, FOXF2, FOXG1, FOXK2, FOXO3B, FREM1, FREM2, FRG1, FRMPD3, FRRS1, FRY, FYTTD1, FZD9, G6PC3, GAB2, GABBR1, GANAB, GASK1B, GDF11, GFOD2, GFRA2,
GGA3, GGACT, GGH, GGT7, GIGYF2, GIPR, GJA1, GKN1, GLB1L, GLUL, GMPR, GNB4, GNG2, GNPTG, GOT2, GPAA1, GPALPP1, GPBP1, GPC6, GPCPD1, GPR160, GPR162, GPR55, GPRIN1, GPSM1,
GPT, GPX8, GRB2, GRID2, GRIK1, GRK6, GRSF1, GSC, GTF3C3, GYPC, H3-3B, H4C15, HDHD3, HDLBP, HELZ, HES6, HEY1, HIBCH, HIGD2A, HLA-B, HLA-C, HLA-DMA, HLA-DMB, HLA-DOA, HLA-DPA1,
HLA-DQA1, HLA-DQA2, HLA-DQB2, HLA-DRA, HLA-DRB1, HLA-DRB3, HLA-DRB4, HLA-DRB5, HLA-E, HMCN1, HNRNPAB, HOXB8, HOXC10, HOXC4, HOXC8, HOXD13, HPS5, HPSE2, HS3ST3A1, HS3ST3B1, HS6ST3, HSD17B10, HSD17B4, HSPB8, HTR2C,
HTRA1, HUS1, HYCC2, HYDIN, ID2, IFITM2, IFNAR2, IFT22, IFT46, IFT80, IGFBP2, IGFBP4, IGSF8, IGSF9, IL17B, IL6ST, ING4, ING5, INTU, IRAK4, IRF2BP1, IST1, ITFG1, ITGA7, ITM2B,
ITM2C, JAGN1, JAZF1, JMJD4, KANK1, KAZALD1, KAZN, KCNE4, KCNH4, KCNK1, KCNK15, KCNK5, KCNK9, KCTD18, KCTD2, KDELR2, KDM4C, KDM5C, KIAA0319L, KIAA0513, KIAA1191, KIAA1217, KIF12, KIF13A, KIF16B,
KIF21A, KIF7, KLHL13, KLHL14, KMT2D, KRT8, LAD1, LAMA4, LANCL3, LDAF1, LDB2, LEKR1, LENG8, LETMD1, LGALS8, LGALSL, LGMN, LIMS1, LIN7C, LIN9, LMAN2, LMBR1, LMBR1L, LMLN, LMTK1,
LMX1B, LNX2, LONP2, LPAR1, LPIN2, LRAT, LRCH2, LRFN5, LRPAP1, LRRC41, LRRK2, LRRTM4, LSM11, LSR, LURAP1, LUZP2, LYN, LYST, MAD2L2, MAF, MAGEA12, MAGEA6, MAGEB1, MAGEB10, MAGED4,
MAIP1, MALRD1, MAML1, MANSC1, MAP3K12, MAP3K21, MARCHF9, MARK4, MAST4, MAT1A, MAT2B, MATCAP2, MAX, MBLAC1, MCTS2, MDFI, MDGA2, MDK, MDM4, MECP2, MED12L, MEIS1, METTL23, MEX3A, MEX3C,
MFAP3L, MFF, MGAM2, MGARP, MIA, MICOS10-NBL1, MIER3, MIF4GD, MIIP, MILR1, MIMS1, MKRN1, MKRN2, MLLT11, MMP16, MMP24OS, MOAP1, MOB1B, MOCS2, MOGAT1, MORN1, MPPE1, MPZ, MRI1, MRNIP,
MRPL32, MRPL44, MRPL58, MRPS18A, MRPS7, MSANTD4, MTERF4, MTFR1L, MTHFR, MTNAP1, MTREX, MTSS2, MUC12, MVB12A, MYL6B, MYO1B, MYO7A, MZT2B, N4BP1, N4BP2, NAALADL2, NACAD, NACC1, NAF1, NANOS3,
NAPG, NAT9, NAXE, NBDY, NCAPG, NCK2, NDUFA10, NDUFA3, NDUFA7, NDUFS1, NEK1, NETO2, NFASC, NFATC3, NFIB, NFYA, NGEF, NHERF1, NHP2, NHSL1, NIM1K, NIP7, NIPA1, NIPAL3, NKX2-8,
NKX3-2, NLGN1, NLRP4, NOB1, NOCT, NOL11, NOL3, NOLC1, NOMO1, NOMO2, NOP16, NOP53, NOTCH4, NOVA1, NPAS3, NPDC1, NPM1, NPTX1, NPTX2, NPY1R, NRBP2, NRIP3, NRSN2, NSD1, NT5C,
NTSR1, NUDCD3, NUP42, OAF, OARD1, OAS2, OBSCN, OLFML3, OPHN1, ORMDL3, OS9, OTOR, OXLD1, P4HB, PA2G4, PAGE5, PALD1, PALS2, PANK3, PAQR7, PARG, PARVB, PARVG, PAX9, PCBP2,
PCDH15, PCDH7, PCDH9, PCDHA1, PCDHB15, PCDHGB2, PCF11, PDLIM3, PDZD8, PEDS1, PELI1, PEX19, PEX6, PFDN5, PFKM, PFN2, PGAP1, PGAP4, PHAF1, PHB2, PHC1, PHEX, PHF21A, PHF24, PHKB,
PIBF1, PIGL, PIGM, PIGN, PIK3C2A, PIK3R3, PJA1, PKIG, PKP2, PLCL2, PLEKHA1, PLEKHH1, PLK2, PLPPR4, PLXNA2, PLXNB3, PNKD, PNKP, POLD2, POLDIP3, POLK, POLM, POLR1B, POLR2C, POMK,
POTEC, POU6F1, PPIL3, PPM1E, PPP1R13B, PPP1R17, PPP1R1B, PPP1R26, PPP1R3C, PPP1R7, PPP4R3C, PPP4R4, PPP6R2, PPRC1, PRDM2, PRDX4, PRELID1, PRICKLE2, PRIMA1, PRKAR1A, PRMT9, PROSER2, PRR13, PRR14L, PRR3,
PRR5, PRR7, PRRG1, PRRX2, PRSS33, PRXL2A, PSKH1, PSME3IP1, PTAR1, PTGER1, PTP4A3, PTPN2, PTPN4, PTPRZ1, PURB, PWWP2A, PWWP2B, PWWP3B, QPRT, QRICH2, R3HCC1, R3HDM1, RAB24, RAB28, RAB36,
RAB4B, RAB7B, RABGAP1, RAC2, RACK1, RADX, RANBP10, RANBP2, RAPGEF2, RARG, RARS1, RASAL1, RASL10B, RASSF10, RBM20, RBM41, RBM46, RBMS2, RBP1, RBPJ, RBPMS2, RCBTB1, RCOR1, RCOR2, RECQL5,
RELCH, REM1, REPIN1, REST, RETREG1, REX1BD, REXO2, RFTN2, RFXANK, RGPD8, RGS10, RGS14, RHBDF1, RHPN1, RIBC1, RIMKLB, RIMS2, RMND5B, RND2, RNF125, RNF141, RNF152, RNF180, RNF43, RNF44,
RNMT, RORB, RPE, RPL12, RPL15, RPL26L1, RPL27A, RPL35A, RPL37A, RPL38, RPL41, RPS13, RPS16, RPS26, RPS3A, RPS4X, RRAGD, RRBP1, RREB1, RSPRY1, RTN1, RTN4R, RUBCNL, RUFY1, RUNDC3A,
RWDD4, S100A1, S100B, S1PR2, S1PR4, SAAL1, SALL2, SAMM50, SAP130, SARNP, SATB2, SAXO4, SBF2, SCAF11, SCAF4, SCAND3, SCML4, SCRG1, SCRN2, SDHAF3, SDR42E1, SEC31B, SECISBP2L, SEMA3A, SENP1,
SERINC2, SERPINA3, SERPINH1, SETD5, SFMBT2, SFTPA2, SFTPD, SFXN1, SH2B1, SH3D19, SH3KBP1, SH3PXD2B, SH3RF3, SHARPIN, SHISA4, SHLD1, SIAE, SIAH1, SIDT2, SIL1, SIMC1, SINHCAF, SIRPA, SLC16A2, SLC16A9,
SLC18B1, SLC20A1, SLC22A17, SLC25A16, SLC25A27, SLC25A29, SLC25A43, SLC25A6, SLC2A13, SLC2A3, SLC33A2, SLC34A1, SLC35B4, SLC35D1, SLC35D4, SLC35F1, SLC35F3, SLC35F5, SLC37A3, SLC38A1, SLC38A10, SLC39A11, SLC4A3, SLC67A1, SLC6A15,
SLC9A7, SLCO2A1, SMARCC2, SMARCD1, SMARCD3, SMCHD1, SMCO4, SMIM14, SMOX, SMUG1, SNAI2, SNAPC3, SNAPIN, SND1, SNPH, SNRPB2, SNTB1, SNX10, SNX13, SOCS6, SORBS2, SOX10, SOX11, SOX18, SOX6,
SPACA9, SPAG16, SPATA31E1, SPATS2, SPATS2L, SPECC1, SPEG, SPIRE1, SPRY2, SPSB4, SPTBN2, SPTY2D1, SRCIN1, SRGAP2, SRPRB, SRPX2, SRRM5, SSR4, SSX2IP, SSX4, SSX4B, SSX5, ST8SIA4, STARD3NL, STAT1,
STAT3, STAT6, STEEP1, STK10, STK16, STK25, STK32B, STRADA, STRADB, STX1B, STXBP1, SULT1B1, SUMF2, SUSD1, SUSD4, SVIP, SYCP2L, TAF10, TAF12, TAF2, TANC2, TANGO6, TAPT1, TBC1D10A, TBXAS1,
TCTA, TENM1, TERF2, TET1, TFCP2, TFEB, TFR2, THAP12, THBS3, THG1L, THOC3, THTPA, TIGD1, TIPARP, TLE2, TLE5, TLX2, TM2D1, TMA16, TMED10, TMED4, TMED8, TMED9, TMEM101, TMEM108,
TMEM129, TMEM131, TMEM141, TMEM169, TMEM177, TMEM179, TMEM185B, TMEM198, TMEM229B, TMEM231, TMEM94, TMIE, TMPRSS5, TMT1B, TNFRSF19, TNFRSF1A, TNPO2, TNRC6C, TNS1, TOM1L2, TOMM40L, TPGS1, TPMT, TPTE, TRAF4,
TRAK2, TRAM2, TRAPPC11, TRAPPC2, TRAPPC6A, TRIB1, TRIM2, TRIM27, TRIM41, TRIM46, TRIM52, TRIM9, TRIP12, TRMT9B, TRPS1, TRRAP, TSC22D3, TSC22D4, TSHZ2, TSLIG2, TSPAN17, TSPAN31, TSPAN7, TSPOAP1, TTC14,
TTC28, TTC33, TTC34, TTC39C, TTYH1, TUB, TWIST1, TWSG1, TXNL1, TYRP1, TYW2, UBALD2, UBE2E3, UBE2F, UBN2, UBR2, UBTD2, UCP1, UGGT1, UIMC1, UNC13A, UNK, UPRT, USB1, USP14,
USP20, USP32, USP38, USP47, UVRAG, VAC14, VANGL2, VCF1, VKORC1, VPS13A, VPS13B, VPS37D, VPS4A, VPS52, VTI1A, WBP1, WDFY1, WDR12, WDR31, WDR7, WDSUB1, WDTC1, WIZ, WWP1, YES1,
ZBED5, ZBTB39, ZC3H10, ZC3H6, ZC4H2, ZCCHC17, ZCCHC3, ZDBF2, ZDHHC1, ZEB1, ZFAND5, ZFP62, ZFP90, ZFPM2, ZHX1, ZKSCAN1, ZKSCAN8, ZMYM5, ZNF160, ZNF185, ZNF208, ZNF234, ZNF260, ZNF286A, ZNF3,
ZNF32, ZNF346, ZNF354A, ZNF354B, ZNF391, ZNF397, ZNF432, ZNF433, ZNF44, ZNF442, ZNF470, ZNF484, ZNF485, ZNF492, ZNF503, ZNF506, ZNF512, ZNF516, ZNF549, ZNF570, ZNF579, ZNF581, ZNF595, ZNF596, ZNF609,
ZNF626, ZNF629, ZNF648, ZNF671, ZNF676, ZNF679, ZNF723, ZNF727, ZNF728, ZNF729, ZNF740, ZNF746, ZNF772, ZNF775, ZNF778, ZNF780A, ZNF780B, ZNF8, ZNF804A, ZNF816, ZNF821, ZNF853, ZNF879, ZNF98, ZNHIT1,
ZRANB2, ZSCAN12, ZSWIM5, ZSWIM6, ZSWIM8
